Silenced gene: C6orf120
Species: Homo sapiens
Database: CM4AI KOLF21J CRISPRi Gene Perturbation Atlas, Harmonizome

Up-regulated genes (221):
AADAC, ABCA9, ABCB11, ACTR3B, ADAM33, ADRB1, AGAP3, ANGPTL7, APOH, APOLD1, ARMS2, ASCL3, ATOH1, ATP13A5, AZU1, BCAS1, BDKRB1, BLNK, BMP3, BMPR2, C11orf87, C11orf91, C16orf78, C19orf38, C1QTNF9,
C2orf72, C3AR1, C7orf57, C9orf57, CALR3, CAMTA2, CARNS1, CATSPER2, CCDC138, CCDC187, CD96, CDCP2, CEACAM16, CIMAP2, CLEC5A, CLIC5, CLUH, CMTM2, COX7A1, CSNK1G1, CST6, CTSB, CYP4Z1, DDHD2, DDX42,
DERPC, DIRAS2, DUSP15, EFCAB3, EIF2B5, EIF3CL, ENTPD8, ERVFRD-1, EVPL, EXOC3L1, FAM111B, FAM228A, FAM90A11, FBXW4, FEZF1, FGF4, FNDC7, FNDC8, FOSB, FOXP3, FRMD7, GALNT5, GCA, GFAP, GLYAT,
GNG5B, GPR26, GREM1, GRXCR1, GSC, GYPA, HDC, HM13, HMGCS2, HNF1B, HNRNPC, HOXD3, HSD3B2, HSPB6, IFIT1B, IL12A, IL17D, IL1B, ISM2, JMJD1C, KAT6A, KCNA2, KCTD14, KLHL32, KLK4,
KRABD1, KRT17, LCN2, LDHAL6A, LGALS2, LRRC71, LTB, LY6G6D, LZTS3, MAPK8IP2, MATN1, MBOAT4, MCUB, MGP, MIA, MINAR2, MKRN3, MLLT10, MORC1, MPHOSPH6, MS4A12, MS4A4A, MT1A, MTHFSD, MYOM3,
MYOZ2, MYZAP, NAALADL2, NANOGNB, NAPSA, NFYA, NKX6-3, NLGN1, NLRP6, NPC1L1, NPIPB4, NPY2R, NTRK2, ODAPH, OR52N4, OR8G5, PBOV1, PCDHGB3, PI16, PIWIL2, PKD2L1, PLEK2, PLIN3, PNPLA1, PPDPFL,
PPM1H, PPP1R3B, PRB2, PRDM12, PRSS21, PRSS57, PSG8, PSMD1, PTGFR, PTP4A1, RBP4, REELD1, RGPD3, RGR, RGS21, RGS4, RLN3, RNF10, ROM1, RSPO3, SAMD15, SCNN1G, SDR16C5, SERPINB4, SFI1,
SFXN2, SIAE, SLC10A5, SLC36A2, SLC36A3, SLC5A8, SLCO1C1, SLITRK1, SNTG1, SOWAHB, SPAM1, SPATA25, SPDYE16, SPINT4, SPOCK2, STARD6, STEAP4, STK32B, STK35, STXBP3, TAS2R60, TBATA, TMEM182, TMIGD2, TMT1A,
TNFRSF13B, TNNT1, TRIM15, TRIM29, TUBB1, UBA7, UGT2A1, UTS2, VEGFA, VSIR, WDR89, XAF1, YIPF7, ZC2HC1B, ZDHHC11B, ZDHHC20, ZNF205, ZNF268, ZNF726, ZNF80, ZP2
